# allantoin-1800

Organism: Homo sapiens
Source: Harmonizome dataset CMAP Signatures of Differentially Expressed Genes for Small Molecules
Set type: small molecule perturbation
Association: gene-small molecule associations by differential expression of gene following small molecule perturbation
Measurement: gene expression by microarray

Increased expression (98):
AAAS, ACTC1, ALAD, ARFIP1, ARNT, ASF1A, ATG3, ATP9A, AUH, BICD1, BRIP1, CCNG2, CD58, CNOT4, CNOT8, COL6A1, CPS1, CRYBA2, CUL3, CWH43, CXCL12, DBT, DLL3, DPP4, ERAP1,
GK, GMPR, GOLGA2, GUSBP3, H1-6, H4C4, HOOK1, ING4, ITGA2B, KIDINS220, KLF12, KLF6, LMNA, LPP, LRRC37A3, LTBP4, LYPD3, MAFF, MAPK1, MAPKAPK2, MATCAP2, MBTPS2, MDFI, MED28, MRPS11,
NEK11, NFAT5, NNT, NT5M, P2RY6, PCGF2, PGAP1, PKP3, PLCB3, PPCS, PPFIA1, PRR15L, PTGES2, PTPN12, PTPN21, RAPGEF5, RASAL2, RDX, RGS10, RNFT1, RPL13P5, RWDD3, SAMD9, SCAMP1, SCEL,
SFTPB, SGPP1, SIRT3, SLC20A2, SPTB, TAFAZZIN, TAOK1, TIMM10B, TNFRSF25, TRDMT1, TRIB2, TRIM25, TRMO, TTC38, TTLL7, TUBA3C, TUBGCP2, UBQLN4, WWOX, ZFYVE16, ZHX3, ZNF205, ZNF358

Decreased expression (97):
- SYT17 (synaptotagmin 17)
- TSC22D4 (TSC22 domain family member 4)
- NXPE3 (neurexophilin and PC-esterase domain family member 3)
- PHLDA3 (pleckstrin homology like domain family A member 3)
- FA2H (fatty acid 2-hydroxylase)
- DHX35 (DEAH-box helicase 35)
- MCRS1 (microspherule protein 1)
- ZNF408 (zinc finger protein 408)
- PLEKHM2 (pleckstrin homology and RUN domain containing M2)
- SLC35C1 (solute carrier family 35 member C1)
- ABT1 (activator of basal transcription 1)
- ACADS (acyl-CoA dehydrogenase short chain)
- IRF9 (interferon regulatory factor 9)
- NSD1 (nuclear receptor binding SET domain protein 1)
- LNPEP (leucyl and cystinyl aminopeptidase)
- TMCC2 (transmembrane and coiled-coil domain family 2)
- CABYR (calcium binding tyrosine phosphorylation regulated)
- PGAP6 (post-GPI attachment to proteins 6)
- NALF1 (NALCN channel auxiliary factor 1)
- JAM3 (junctional adhesion molecule 3)
- TRABD (TraB domain containing)
- TCTN2 (tectonic family member 2)
- MAGEF1 (MAGE family member F1)
- CCS (copper chaperone for superoxide dismutase)
- CFD (complement factor D)
- SIX1 (SIX homeobox 1)
- DHRS9 (dehydrogenase/reductase 9)
- ZC3H3 (zinc finger CCCH-type containing 3)
- CSPP1 (centrosome and spindle pole associated protein 1)
- IPO4 (importin 4)
- PTCD2 (pentatricopeptide repeat domain 2)
- SPSB1 (splA/ryanodine receptor domain and SOCS box containing 1)
- ODF2 (outer dense fiber of sperm tails 2)
- CMKLR2 (chemerin chemokine-like receptor 2)
- DMBT1 (deleted in malignant brain tumors 1)
- FBXO2 (F-box protein 2)
- FBXO46 (F-box protein 46)
- CHAC1 (ChaC glutathione specific gamma-glutamylcyclotransferase 1)
- SMYD5 (SMYD family member 5)
- SMPDL3B (sphingomyelin phosphodiesterase acid like 3B)
- SALL2 (spalt like transcription factor 2)
- CARD8 (caspase recruitment domain family member 8)
- TRPC4AP (transient receptor potential cation channel subfamily C member 4 associated protein)
- SLC25A23 (solute carrier family 25 member 23)
- HERC6 (HECT and RLD domain containing E3 ubiquitin protein ligase family member 6)
- FPGS (folylpolyglutamate synthase)
- SMAD7 (SMAD family member 7)
- SMARCB1 (SWI/SNF related BAF chromatin remodeling complex subunit B1)
- ZMAT5 (zinc finger matrin-type 5)
- NRTN (neurturin)
- ZNF767P (zinc finger family member 767, pseudogene)
- LRPAP1 (LDL receptor related protein associated protein 1)
- HSF2BP (heat shock transcription factor 2 binding protein)
- CLN6 (CLN6 transmembrane ER protein)
- COG7 (component of oligomeric golgi complex 7)
- RBBP5 (RB binding protein 5, histone lysine methyltransferase complex subunit)
- NINL (ninein like)
- FAM50B (family with sequence similarity 50 member B)
- SPA17 (sperm autoantigenic protein 17)
- MX1 (MX dynamin like GTPase 1)
- MGAT4A (alpha-1,3-mannosyl-glycoprotein 4-beta-N-acetylglucosaminyltransferase A)
- LIG1 (DNA ligase 1)
- ZNF304 (zinc finger protein 304)
- CISH (cytokine inducible SH2 containing protein)
- ARHGEF16 (Rho guanine nucleotide exchange factor 16)
- TCF7L1 (transcription factor 7 like 1)
- FLJ22184
- SLC29A2 (solute carrier family 29 member 2)
- LIMS2 (LIM zinc finger domain containing 2)
- PHKG2 (phosphorylase kinase catalytic subunit gamma 2)
- ZC3H12A (zinc finger CCCH-type containing 12A)
- FANCE (FA complementation group E)
- GRWD1 (glutamate rich WD repeat containing 1)
- CENPT (centromere protein T)
- MITF (melanocyte inducing transcription factor)
- SIPA1 (signal-induced proliferation-associated 1)
- XPNPEP3 (X-prolyl aminopeptidase 3)
- SCML2 (Scm polycomb group protein like 2)
- SLC1A3 (solute carrier family 1 member 3)
- PTGS2 (prostaglandin-endoperoxide synthase 2)
- METRN (meteorin, glial cell differentiation regulator)
- ELOVL4 (ELOVL fatty acid elongase 4)
- POLR3D (RNA polymerase III subunit D)
- NUP62CL (nucleoporin 62 C-terminal like)
- PILRB (paired immunoglobin like type 2 receptor beta)
- KRT15 (keratin 15)
- IFI6 (interferon alpha inducible protein 6)
- PARD6A (par-6 family cell polarity regulator alpha)
- NECAP2 (NECAP endocytosis associated 2)
- SUGCT (succinyl-CoA:glutarate-CoA transferase)
- C1R (complement C1r)
- P3H2 (prolyl 3-hydroxylase 2)
- SDC3 (syndecan 3)
- KIAA0753 (KIAA0753)
- SMG1 (SMG1 nonsense mediated mRNA decay associated PI3K related kinase)
- P3H1 (prolyl 3-hydroxylase 1)
- MCMBP (minichromosome maintenance complex binding protein)
